# trimethadione

Organism: Homo sapiens
Source: DSigDB
Evidence: expression signature from Connectivity Map microarrays

Up in MCF7 cells (8):
CFDP1, LOC613037, NPIPB11, NPIPB3, NPIPB4, NPIPB5, TRMT2B, ZNF652
